# Transmembrane Receptors Encoding Genes Enriched In Pericytes PMID25186741

Organism: Mus musculus
Source: Enrichr library HDSigDB Mouse 2021
Set type: gene signatures collected for Huntington's disease research
Resource: https://www.hdinhd.org/

Genes (19):
- Abcc9 (ATP-binding cassette, sub-family C member 9)
- Sfrp1 (secreted frizzled-related protein 1)
- Ifitm1 (interferon induced transmembrane protein 1)
- S1pr3 (sphingosine-1-phosphate receptor 3)
- Fas (Fas cell surface death receptor)
- Colec12 (collectin sub-family member 12)
- Ednra (endothelin receptor type A)
- Tgfbr3 (transforming growth factor, beta receptor III)
- Rarres2 (retinoic acid receptor responder (tazarotene induced) 2)
- Osmr (oncostatin M receptor)
- Mrc2 (mannose receptor, C type 2)
- Scarf2 (scavenger receptor class F, member 2)
- Fzd5 (frizzled class receptor 5)
- Npy1r (neuropeptide Y receptor Y1)
- Ddr2 (discoidin domain receptor family, member 2)
- Pdgfrl (platelet-derived growth factor receptor-like)
- Lepr (leptin receptor)
- Pdgfrb (platelet derived growth factor receptor, beta polypeptide)
- Celsr1 (cadherin, EGF LAG seven-pass G-type receptor 1)

Study: PMID:25186741
